LJP007 PC3 24H-CGP-60474-0.04
Homo sapiens, Enrichr library LINCS L1000 Chem Pert

Set type: genes differentially expressed after treatment with a drug or compound
Resource: https://clue.io/

Up-regulated or higher (114):
SFRP4, CTSS, PRDX4, IGFBP7, HMGA1, RGS5, RARRES2, TMBIM6, DDOST, IFI27, IGFBP2, GBE1, SERPINA1, PSPH, BLNK, BTG2, FOSB, SCARB2, FOS, CD9, FMO2, SLC39A8, LAPTM4B, NTS, TMEM14B,
NR4A2, BBLN, TMT1A, FBLN1, MYC, PDZK1, ADH1B, HLA-DPB1, SERPINA3, HEXB, RSAD2, SULF1, SERPINE1, MXI1, ANOS1, FBP1, HLA-C, PGK1, LAMP2, IDS, BEX1, CD74, STC1, CXCL8, CDH11,
HPRT1, SLC6A8, JUND, AMFR, GADD45B, HBB, OAT, CTSC, CLU, TXN, HLA-DRA, TPP1, CCN2, ID1, NME4, CFI, TF, GPM6A, ADIRF, ESR1, PSAP, HBE1, MT1E, NR4A1, PDGFRA,
COL1A2, DST, GLIPR1, CAV1, SCNN1A, EPCAM, SSR4, ORM1, APLP2, ATF3, ALDH5A1, ZNF331, OLFM4, GPNMB, CADM1, GDE1, COL3A1, CYP4B1, AOX1, SERPINA5, MAGEA6, MAGEA3, LYN, COL11A1, SELENOP,
SERPING1, AQP1, FAM162A, JAG1, STXBP1, COXFA4, CTSB, CPM, AXL, EGR1, RETREG1, AMOTL2, ENO1, VTCN1

Down-regulated or lower (77):
ABCC3, ABCF3, ACBD3, ALDH3A1, ARMCX6, ASS1, ATP1B1, CANT1, CASP2, CCNA2, CD24, CDC20, CDC25A, CDC25B, CDCA4, CDK5RAP3, CHORDC1, CTBP2, CX3CR1, DNAJB1, DNM1L, EZH2, FABP7, FOXJ3, GPX2,
HMGCS1, HNRNPH1, HSD17B2, HSPA6, HSPA8, HSPH1, ITPKB, IVNS1ABP, KLK10, KPNA2, KRT6B, LGALS4, MARCKS, MELK, MGLL, MUC5B, NFIB, NOL11, NOP56, NUP62, PCNA, PEG10, PIK3C2B, PLK1, PNP,
POLE2, RAE1, RASA1, RGS2, RNPS1, S100A7, S100A8, S100A9, SASH1, SLC16A3, SLC5A3, SLC7A1, SPRR1A, SPRR1B, TACC2, TIMM9, TLE1, TM4SF1, TRAPPC3, TSPYL5, TUBA4A, TXLNA, UBE2C, USP22, VCAN,
WDR82, ZMYM2
